# LJP006 SKBR3 3H-OSI-027-0.37

Organism: Homo sapiens
Source: Enrichr library LINCS L1000 Chem Pert
Set type: genes differentially expressed after treatment with a drug or compound
Resource: https://clue.io/

Up-regulated or higher (25):
- KLF6 (KLF transcription factor 6)
- TFF3 (trefoil factor 3)
- TFF1 (trefoil factor 1)
- RRAS2 (RAS related 2)
- SGK1 (serum/glucocorticoid regulated kinase 1)
- TFPI2 (tissue factor pathway inhibitor 2)
- LDHB (lactate dehydrogenase B)
- TNFRSF11B (TNF receptor superfamily member 11b)
- NAV2 (neuron navigator 2)
- IKBKE (inhibitor of nuclear factor kappa B kinase subunit epsilon)
- CXCL8 (C-X-C motif chemokine ligand 8)
- CD44 (CD44 molecule (IN blood group))
- WFDC2 (WAP four-disulfide core domain 2)
- KLF2 (KLF transcription factor 2)
- DCLK1 (doublecortin like kinase 1)
- PSD3 (pleckstrin and Sec7 domain containing 3)
- MBNL2 (muscleblind like splicing regulator 2)
- NEDD9 (neural precursor cell expressed, developmentally down-regulated 9)
- PCP4 (Purkinje cell protein 4)
- CBX1 (chromobox 1)
- TNFAIP3 (TNF alpha induced protein 3)
- CRIP1 (cysteine rich protein 1)
- SNX11 (sorting nexin 11)
- GPR137B (G protein-coupled receptor 137B)
- MME (membrane metalloendopeptidase)

Down-regulated or lower (41):
ADA2, AKR1B10, AQP3, ATP2B4, AZGP1, C3, CCND2, CEACAM1, CFB, COL4A5, CXCL12, DNAJA3, EIF5A, FGF13, FGL2, FRZB, FSTL1, FXYD6, GATM, GPC3, GPM6B, GPX3, HOPX, IRF8, LMO4,
MGLL, MGP, PITX1, PLAC8, PLAGL1, PPP1R3C, PRDX2, RBP1, S100A7, S100P, SLC16A1, SPARCL1, SPRY4, TMEM45A, TNFSF10, TUBA4A
